# DLX5 DEFICIENCY MOUSE GSE22381 CREEDSID GENE 383 DOWN

Organism: Mus musculus (genes given as human orthologs)
Source: ChEA3 benchmark signatures
Content: genes that go down after a single transcription factor is knocked out, knocked down or overexpressed (GEO study)

Genes (303):
ABCC4, ABHD3, ADAMTS19, AGL, AKR1B10, ALDH1A1, ALDH1A2, ALDH3A2, ALG6, ALPK2, ANO9, APCDD1, APOBEC2, APOBEC4, ARF4, ATP10A, ATP23, BACH1, BACH2, BAMBI, BDH1, BLVRA, BMP2, BMP4, BMPER,
CACNA2D3, CARMIL1, CASP8, CATSPERD, CBLN4, CCDC112, CCN2, CD200, CDH1, CEACAM1, CELA1, CERS3, CFAP65, CHL1, CHRNB1, CLDN23, CLDN8, CLIC6, CMBL, CNR1, CNTN6, CNTNAP4, COL11A1, COL11A2, COL14A1,
COL4A5, COL5A3, COX7A1, CPA6, CPED1, CPNE8, CRIM1, CRIP3, CRYAB, CYBRD1, CYP46A1, DCT, DDX4, DECR2, DGUOK, DKK1, DKK2, DKK3, DMKN, DNASE1, DNASE1L1, DNER, DNTTIP1, DPP4, EBAG9,
EBF4, EFEMP1, EHHADH, ELF1, ELMO3, ENO1, ENO4, ENPP1, EPHB4, FADS6, FAM20A, FAP, FBXL4, FBXO11, FBXO33, FEZ1, FGFBP3, FIRRE, FLOT2, FNDC3B, FOS, FOSB, FRAS1, FREM2, FRRS1,
FUBP3, FXYD3, GAS1, GATA3, GBX2, GDF10, GFRA3, GK5, GNA13, GPC2, GSTT2, GTF2F2, HACD1, HAO1, HAPLN1, HDAC8, HFE, HIPK3, HMGCS2, HMX2, HOXB1, HPS5, HSD3B7, HYI, ICE1,
IDI2, IFITM3, IGFBPL1, IL18, ILDR1, INHA, IRF6, IRS1, IRS4, ISLR, ISLR2, ITGA6, ITGBL1, IZUMO4, KCNC2, KCNE1, KCNQ3, KCTD12, KERA, KIF26A, KIF26B, KLF4, KLHL42, KRT19, KRT23,
KRT7, LAMB3, LDOC1, LHFPL6, LHX2, LIPH, LMO4, LRATD1, LRRTM1, LSAMP, LUM, LY6H, LYPD6, LYPD6B, MANBA, MAOB, MEI4, METTL23, MGLL, MICALL2, MID1IP1, MIGA1, MIRLET7D, MKRN3, MMACHC,
MMP13, MSX1, MSX2, MYOT, MYZAP, NALCN, NAPEPLD, NCKAP5, NHERF1, NIPSNAP2, NLE1, NOCT, NOXO1, NPDC1, NPTX1, NRP2, NUAK1, NXPE4, OGT, OLFM2, OTX2, OXSR1, P2RY6, PABIR2, PADI4,
PAG1, PAQR6, PARP14, PAWR, PCOLCE, PDK2, PDLIM2, PERP, PHACTR1, PITX2, PLEKHD1, PMEL, PMP22, PNKP, POF1B, PON3, PPM1J, PPP1R36, PRDM1, PROCR, PRSS56, PTH1R, PTHLH, PTN, PYGL,
RAB33B, RADIL, RAPGEF2, RASL11B, RASSF6, RBL2, RBM45, RDH10, RDH11, RET, RFXAP, RGS10, RMDN2, RNF135, RNF6, RPA3, RPRM, SERTAD4, SGK1, SKA3, SLC30A4, SLC35F3, SLC36A4, SLC38A4, SLC44A3,
SMCO4, SMIM13, SMIM5, SMPX, SNX7, SORCS1, SOX17, SOX2, SOX2-OT, SP2, SP8, SPAG1, SPINK2, SRGAP1, SSH3, SSTR1, STARD8, STING1, SVOPL, SYNM, SYT14, TAF1A, TAPBPL, TEC, TENT5A,
TGFB2, TH, THBS1, THG1L, TIMP3, TLE1, TLE6, TMED8, TMPRSS5, TNFSF13, TOR4A, TSPOAP1, TTR, TUBD1, TULP2, TXNDC16, UAP1, UNKL, USH1C, USP18, VIT, VNN1, VWC2, WNT5A, ZBTB4,
ZIC1, ZIC2, ZSCAN18
